Organism: Homo sapiens
Source: Enrichr library LINCS L1000 Chem Pert
Set type: genes differentially expressed after treatment with a drug or compound
Resource: https://clue.io/

Up-regulated or higher (31):
- AQP3 (aquaporin 3 (Gill blood group))
- ASCC3 (activating signal cointegrator 1 complex subunit 3)
- AUTS2 (activator of transcription and developmental regulator AUTS2)
- CEACAM6 (CEA cell adhesion molecule 6)
- DKK1 (dickkopf Wnt signaling pathway inhibitor 1)
- EGFR (epidermal growth factor receptor)
- EREG (epiregulin)
- FHL2 (four and a half LIM domains 2)
- FOSL1 (FOS like 1, AP-1 transcription factor subunit)
- GPRC5A (G protein-coupled receptor class C group 5 member A)
- ITPRID2 (ITPR interacting domain containing 2)
- KLF4 (KLF transcription factor 4)
- MAPKAPK2 (MAPK activated protein kinase 2)
- MBNL1 (muscleblind like splicing regulator 1)
- MCL1 (MCL1 apoptosis regulator, BCL2 family member)
- MIR22HG (MIR22 host gene)
- MTCL1 (microtubule crosslinking factor 1)
- PHLDA1 (pleckstrin homology like domain family A member 1)
- S100P (S100 calcium binding protein P)
- SACS (sacsin molecular chaperone)
- SERPINA1 (serpin family A member 1)
- SFN (stratifin)
- SLC44A4 (solute carrier family 44 member 4)
- SMAD3 (SMAD family member 3)
- SNAI2 (snail family transcriptional repressor 2)
- SOX9 (SRY-box transcription factor 9)
- STC1 (stanniocalcin 1)
- TENT5A (terminal nucleotidyltransferase 5A)
- TFPI (tissue factor pathway inhibitor)
- TM4SF1 (transmembrane 4 L six family member 1)
- TXNRD1 (thioredoxin reductase 1)

Down-regulated or lower (61):
- HLA-DQB1 (major histocompatibility complex, class II, DQ beta 1)
- SLC25A1 (solute carrier family 25 member 1)
- STMN1 (stathmin 1)
- TES (testin LIM domain protein)
- DEPTOR (DEP domain containing MTOR interacting protein)
- CD200 (CD200 molecule)
- VCAM1 (vascular cell adhesion molecule 1)
- GINS1 (GINS complex subunit 1)
- CFI (complement factor I)
- EXT1 (exostosin glycosyltransferase 1)
- AKR7A2 (aldo-keto reductase family 7 member A2)
- MYH10 (myosin heavy chain 10)
- ITM2C (integral membrane protein 2C)
- ATP6V1D (ATPase H+ transporting V1 subunit D)
- MCM5 (minichromosome maintenance complex component 5)
- TM7SF2 (transmembrane 7 superfamily member 2)
- MCM6 (minichromosome maintenance complex component 6)
- ARMCX2 (armadillo repeat containing X-linked 2)
- PCP4 (Purkinje cell protein 4)
- ALDOC (aldolase, fructose-bisphosphate C)
- MX1 (MX dynamin like GTPase 1)
- PHGDH (phosphoglycerate dehydrogenase)
- SQLE (squalene epoxidase)
- PEG3 (paternally expressed 3)
- MSMO1 (methylsterol monooxygenase 1)
- HPGD (15-hydroxyprostaglandin dehydrogenase)
- PRKCH (protein kinase C eta)
- IDI1 (isopentenyl-diphosphate delta isomerase 1)
- GPX3 (glutathione peroxidase 3)
- CAV1 (caveolin 1)
- HLA-DQA1 (major histocompatibility complex, class II, DQ alpha 1)
- LPAR6 (lysophosphatidic acid receptor 6)
- DHCR7 (7-dehydrocholesterol reductase)
- HMGB2 (high mobility group box 2)
- B3GNT1
- ITFG1 (integrin alpha FG-GAP repeat containing 1)
- EBP (EBP cholestenol delta-isomerase)
- PTGER4 (prostaglandin E receptor 4)
- IGLL3P (immunoglobulin lambda like polypeptide 3, pseudogene)
- FDFT1 (farnesyl-diphosphate farnesyltransferase 1)
- FZD5 (frizzled class receptor 5)
- NREP (neuronal regeneration related protein)
- HMGCS1 (3-hydroxy-3-methylglutaryl-CoA synthase 1)
- FSTL1 (follistatin like 1)
- TMEM97 (transmembrane protein 97)
- MREG (melanoregulin)
- IFI6 (interferon alpha inducible protein 6)
- H4C3 (H4 clustered histone 3)
- LIG1 (DNA ligase 1)
- IARS2 (isoleucyl-tRNA synthetase 2, mitochondrial)
- ANXA6 (annexin A6)
- AKR7A3 (aldo-keto reductase family 7 member A3)
- CEP15 (centrosomal protein 15)
- CARHSP1 (calcium regulated heat stable protein 1)
- SFRP1 (secreted frizzled related protein 1)
- RGS1 (regulator of G protein signaling 1)
- IGL (immunoglobulin lambda locus)
- SCD (stearoyl-CoA desaturase)
- C1orf54 (chromosome 1 open reading frame 54)
- INPP4B (inositol polyphosphate-4-phosphatase type II B)
- FST (follistatin)

Set: LJP006 HEPG2 24H-QL-XII-47-0.37
